Gene list: BACH1
Organism: Homo sapiens
Source: Harmonizome dataset CM4AI KOLF21J CRISPRi Gene Perturbation Atlas
Set type: gene perturbation
Association: gene-gene perturbation associations by differential expression of gene A following perturbation of gene B
Measurement: gene expression by RNA-seq
BTB and CNC homology 1, basic leucine zipper transcription factor 1. This gene encodes a transcription factor that belongs to the cap'n'collar type of basic region leucine zipper factor family (CNC-bZip). The encoded protein contains broad complex, tramtrack, bric-a-brac/poxvirus and zinc finger (BTB/POZ) domains, which is atypical of CNC-bZip family members. These BTB/POZ domains facilitate protein-protein interactions and formation of homo- and/or hetero-oligomers. When this encoded protein forms a heterodimer with MafK, it functions as a repressor of Maf recognition element (MARE) and transcription is repressed. Multiple alternatively spliced transcript variants have been identified for this gene. [provided by RefSeq, May 2009] (NCBI Entrez Gene Database, 571)

Increased expression (267):
C1QL2, SBSN, HES2, PNLDC1, EPHB3, PGLYRP1, ALDH8A1, LEP, SAA4, CCDC83, PCDHGA12, CELA2A, GRP, SLC28A3, PRR18, NUDT18, SHE, NPIPA3, MYOC, RFX6, FOXI2, LGALS2, OR4D9, CYSRT1, TIMD4,
IL17B, GPRC5D, IFITM10, LRRC73, SLC38A11, GDF9, EIF3CL, GJB3, TMEM45B, APOL6, PABPC1L2A, DKK2, PODN, ANXA2R, RBP4, FXYD3, PABPC1L2B, PITX3, DBH, CLEC2A, NEUROD2, MAGEC3, POTEH, PCDHA2, CLEC12A,
PARP3, MAL, SLC5A7, FAM167B, HPR, HPCAL4, KNG1, SPINK7, PRSS41, NXPE2, INHBE, PTTG2, CYP26C1, FAM3D, MAP1LC3C, TBX21, SLC22A11, WEE2, NXPE1, SIX2, ENPP7, TMEM235, ZIC4, IL5, XCL1,
SLC30A2, SSTR5, TFEC, MYOM2, CFAP45, HAS1, ADAMTSL5, SFTPB, OLIG3, IL6, OR10A3, CACNA1S, GJA10, TMEM100, ZNF575, FFAR4, DSG3, PTH2, PAX6, PAX7, UBA7, MST1, HAVCR1, CLEC18C, KCNN4,
IL19, DEPP1, APOBEC3A, EMILIN3, EGR2, JAML, PRPH, VWA3B, CCL16, TCIM, F2RL3, SPINK9, MYOCOS, MEFV, CDH10, COX6A2, SMR3B, DRD2, PCDHGA5, SCNN1D, SEPTIN12, STPG3, KCNA1, KCNA2, SPIN2A,
PLA2G5, SLC18A3, LRTM3, HLA-DQB2, DMRTB1, CFP, LITAFD, FAM240C, CLUL1, GPR61, TEX13D, H4C12, CDH26, MYH7B, SLC25A34, LOC124900467, NMBR, NOTCH2NLB, MRLN, BPIFB4, OMP, KCNK7, FCN1, AKR1B10, CSPG4,
LTB4R2, DNAJB13, A3GALT2, ACOX2, GAL3ST2, GBA3, SMIM22, NGB, AMER2, SMTNL1, CHRFAM7A, GNG8, CCER2, MCHR2, MCHR1, BTNL3, HELT, PRAME, CLRN1, C5AR1, CPSF4L, DLK2, KAZALD1, BTNL2, ALDOB,
YPEL4, ZBP1, HMOX1, ZNF541, CDC20B, PTH1R, FIGLA, KL, SLC2A7, CPZ, PEX12, MCM5, CCDC120, TAFA5, CELF5, ALPK3, TMC1, AKR7A3, RAD52, PHRF1, PLOD3, ANKRD52, STK10, DARS1, NIBAN3,
FAM181B, ARID5A, MYBPC1, SPINK1, NOL6, DES, HCK, NCK2, CDPF1, MAGEL2, KRT19, SHPK, TPTE2, SLC7A11, TRO, CMC1, PDS5B, KIF27, CACTIN, ARB2A, R3HDM1, TBX20, ZFR2, FLVCR1, SLC15A3,
CYREN, NSUN2, MAMSTR, TIMP2, SPNS1, FNBP1, ETAA1, SLC6A1, MISP, SFXN1, INPP5B, MPV17L, PXN, RHBDL1, KLHL11, DDX24, SUGP1, LNPEP, ATG10, CLMB, FTH1, STX12, MARK3, AKAP11, PACSIN2,
BMP1, MRPS34, CDK5, TERT, DENND11, FCHSD2, PSMA4, CCDC73, SLC7A6, CHST1, CMSS1, RFX4, TOGARAM2, RSBN1, CFAP300, SDS, ZNF398

Decreased expression (108):
ZC3H11A, ZSCAN22, CATSPER4, SPMIP8, CIART, C3orf49, CRYGB, NUDT19, SPATA22, TEX38, SYTL4, GH2, FAM131C, BATF2, SLC23A3, ZNF396, KIF12, SPAM1, AADACL3, HSD3B7, SCNN1G, VXN, SLC37A2, APOH, VSTM2A,
PLCL1, EPHA10, DMRT1, DNAAF19, RAG2, KLHDC1, HPD, MEPE, BHLHA15, SIDT1, EBF2, TMEM40, TRHR, PILRB, HLA-F, SAXO1, XYLB, HBS1L, INTS6L, OTUD4, UTP18, CAPN3, PPP1R9B, USP47, DHX9,
CIAO1, HSPA12B, HMGB3, EXOSC5, PYGO2, ZNF559, MAP3K6, C1QTNF2, TMEM278, KCNJ11, MAP2K6, DDHD2, ZNF582, TBC1D9, CLIC2, SLC24A4, TNIK, KIAA0232, LSM4, H3C12, CDK5RAP1, MRI1, ZBTB24, WFS1, COPG1,
BRAF, SLC47A2, VDAC1, SCAND3, NUP93, MRS2, BACH1, RNF31, CRYL1, DGKA, RETREG2, KLF12, GP6, SH3RF3, DSC2, PCYOX1L, CNNM2, OSBPL8, TSPAN33, TTC1, TOP1MT, ISCA2, ALG5, MXD3, MTG1,
FOXP1, GABRP, PHLDB3, PIGT, HSF1, KCNAB2, TAF1D, ISG15
